Organism: Homo sapiens
Source: Harmonizome dataset NIBR DRUG-seq U2OS MoA Box Gene Expression Profiles
Set type: drug perturbation
Association: gene-drug perturbation associations by differential expression of gene following drug perturbation
Measurement: gene expression by RNA-seq

Increased expression (39):
CD151, CCT3, URGCP-MRPS24, MYL6, SERTAD1, HSP90AA1, THOC6, MAGED1, LGALS3BP, TUBB, RPL8, LSM7, RBP1, MED24, SRMS, COX8A, DFFA, LCMT1, MFAP2, VPS28, PDXK, ATOX1, TAC1, TGM4, EIF5AL1,
PHPT1, SLC3A2, TEDC2, ZMPSTE24, GSTP1, MTLN, HSD17B10, FOXP3, PTRHD1, LAS1L, NME6, MRPL41, MRPS34, NDUFA7

Decreased expression (13):
EIF3I, RPS12, NADK2, NMRK1, MRFAP1, UBE2F, RAD50, LCMT2, YBX3, LAMTOR5, SSR3, PHLDA1, BAG2

Gene list: AE-05-CB45_0.1uM
Dose=0.1uM, Tubastatin A, Histone deacetylase-6 inhibitor;HDAC 6/8 targeting HDAC6 (Novartis, 49850262)
Link: https://pubchem.ncbi.nlm.nih.gov/compound/49850262
